Organism: Homo sapiens
Source: Enrichr library L1000 Kinase and GPCR Perturbations
Set type: genes differentially expressed after knockdown, knockout, mutation or overexpression of the named gene
Resource: https://clue.io/

Up-regulated or higher (300):
A4GNT, ABCD1, ABHD6, ABHD8, ACKR2, ACOX1, ACVR1B, ADAM22, ADRA1A, AFF3, AGFG2, AHDC1, ALLC, ALX3, ANGPT4, ANKMY1, APBB2, ASIC3, ASIP, ASMTL-AS1, ATG4B, ATP2B3, AZGP1P1, B3GALT1, BBS1,
BCORL1, BTBD18, C19orf73, CACNA1G, CCDC30, CCDC87, CCT8L2, CDK20, CEACAM4, CEP104, CEP131, CFAP74, CHAC1, CHRNB4, CIRSR, COL4A3, COPS2, CYB561, CYP2U1, DBP, DDR1-DT, DFFB, DHX34, DHX58, DIP2A,
DISC1, DLGAP1, DNAH7, DNM2, DTNB, DYM, DYRK1B, EDA, EEF1AKMT2, EFR3B, EMX1, ENTREP2, ERC2-IT1, ERCC5, ERICH1, ETV2, EXOC7, EXOSC1, FAM149B1, FAM186A, FAM224A, FAM3A, FBXO38, FBXW4P1, FETUB,
FGF23, FLJ11292, FLJ13224, FOXD2, FOXH1, GBX1, GCGR, GCM1, GDF9, GFOD3P, GJA5, GNAT3, GOLGA2P5, GPR173, GPR75, GRIN2D, GSG1, GSTA3, GUCY2D, H1-1, H2AC16, H3C1, H4C1, H4C2, H4C7,
HCG4, HCG9, HCN2, HDAC6, HES2, HLA-DOA, HLA-DRB6, HOXB8, HS6ST1, HSPA4, IDUA, IFNA1, IFNA2, IFNW1, IFT38, IGSF9B, IL5RA, INTS3, JAK3, KATNIP, KAZN, KCNC1, KCND3, KCNQ1DN, KDM8,
KIAA0319, KIAA1654, KIAA1661, KIF25-AS1, KIR3DX1, KLHL35, KMT2D, LGALS13, LLPH, LOC100505960, LOC100507164, LOC100507284, LOC100507424, LOC647070, LOC729799, LTF, LY6G6E, MAGIX, MAP3K13, MAP3K3, MAPK7, MAU2, MBL1P, MCF2, MIP,
MLN, MOS, MROH7, MT3, MTM1, MTNR1A, MVK, MYF5, MYH7B, N4BP1, NACA, NAG18, NBR2, NCKIPSD, NCR2, NEUROG3, NFKB2, NFKBIE, NHEJ1, NLGN4Y, NOL10, NPBWR2, NPHP1, NPHP4, NPY4R,
NR2F6, NYX, ONECUT2, OR10H2, OR1F2P, OR2F1, OR2H1, OR2J2, OR7A17, OR7C1, OTOF, OVOL1, OXT, P2RX6, PAK1, PAOX, PARP6, PCDH11Y, PDE7B, PDPK1, PFKFB2, PHF24, PHF3, PHKG2, PIK3R4,
PITPNM1, PIWIL2, PKLR, PKNOX1, PLA2G2E, PLA2R1, PLEKHG3, PLSCR1, PLSCR2, POFUT2, POU2F1, POU6F2, PPARA, PPIAL4A, PPM1A, PPP4R2, PRKN, PRO2964, PRPS1L1, PSG7, PTGER1, PVT1, RARS2, RBMXL2, RBMY2FP,
RELA, REPS1, RETREG2, RFX1, RNF32, RPL10L, RYR2, S1PR5, SAG, SARDH, SCN10A, SCN11A, SENP6, SF3B2, SH2D3C, SH3PXD2A, SIK2, SIRT4, SLC12A3, SLC24A2, SLC2A11, SLC4A10, SLC6A13, SLC6A2, SLC7A4,
SMG6, SMIM14, SMNDC1, SMUG1, SNTB2, SPTLC3, SUPT7L, SURF1, TAAR5, TAFAZZIN, TAPT1, TBC1D17, TCL6, TEX41, THRA, TLL1, TMEM8B, TMLHE, TNP2, TNR, TRBV10-2, TREML2, TREX2, TRPC3, TRPM1,
TTLL3, TUB, ULK4, VENTXP1, VPS53, WNT2B, WNT7A, WSCD2, XRCC1, ZBTB48, ZCWPW1, ZFTRAF1, ZIM2, ZNF136, ZNF205-AS1, ZNF224, ZNF235, ZNF324, ZNF337, ZNF442, ZNF500, ZNF592, ZNF701, ZNF79, ZZEF1

Down-regulated or lower (300):
ABCB9, ABCD4, ACAP2, ACTB, ADAM18, ADSL, AGK, AKAP10, AMELY, ANP32A, AOC4P, AP4E1, APAF1, APC2, APEX1, API5, ARFGEF2, ARHGEF12, ARIH2, ARK2N, ASB7, ASIC4, ASMT, ATG10, ATP8B2,
ATP9B, BAZ2A, BORCS8, BUB1, C13ORF41, CALM2, CAPN11, CBL, CCDC134, CCNI, CCT5, CD22, CD300C, CDC42, CDK13, CDKAL1, CELF3, CFAP70, CHRNA6, CLASP2, CLCN1, CLTB, CMA1, CNGB3, CNPY4,
COA7, CORO7, COX10, CPLX2, CREB1, CSNK1A1, CSTF1, CTSD, CUL5, DARS2, DCAF8, DDX52, DICER1, DIMT1, DNAJB12, DOCK5, DOHH, DUSP12, EEF1A1, EHMT1, EMILIN2, ENOPH1, ENTPD2, ETV3, EXD3,
EXOC6B, EXTL1, EXTL3, F2RL3, FAAP100, FABP2, FAM110D, FAM66D, FBXO22, FFAR3, FKBP15, FN1, FOXC2, FOXL1, FOXN2, FOXP3, FUBP3, GART, GDAP1L1, GDAP2, GEMIN2, GIPR, GLI3, GLMN, GLRA1,
GLRX3, GNAS, GNS, GPATCH4, GPR107, GPR25, GPR45, GRK1, GTF2A1, GVINP1, H2BC11, H2BC15, HERC3, HFE, HMGXB3, HOXB3, HSPBP1, HTR6, HYOU1, IER3, IGHA1, IL11, INSRR, IPO8, IQCC,
ITGB5, ITPK1, IVL, JPH2, KANSL2, KCNA4, KCNC4, KCNIP2, KDM5B, KPLCE, KRT18, KRT19P2, KRT23, KRT32, KRT37, LINC02249, LMCD1, LOC100129648, LOC100130331, LOC100507619, LOC399904, LOC440434, LOC79999, LRRC75B, LSM12,
LTB4R2, MAFK, MAN1A2, MAP7D3, MBD2, MC3R, MED27, MLL4, MRPS14, MRPS18C, MRPS28, MS4A5, MSL3, MTMR8, MUC3A, MYOZ3, NAGLU, NDUFAF5, NIN, NLE1, NOL6, NOP16, NPAS1, NR2C2, NTAQ1,
NUP188, NUP205, OCLM, OGFR, OSBPL10, OTUB2, OTUD7B, PAFAH1B2, PAK2, PEX19, PEX5, PGGT1B, PHF8, PHLDB1, PHTF2, PIAS2, PLCH1, PLOD3, POLDIP3, POLR2F, POLR3F, PRELID3B, PRKCD, PRMT2IP, PSEN2,
PSMA5, PSMA7, PSME3, PTAFR, PTPN11, PTPRJ, PTPRS, PURG, RAB22A, RAE1, RALGAPB, RAN, RANGAP1, RBMS2, RBP3, RCE1, RGR, RIN1, RNF185, ROM1, RPL23A, RPL23AP53, RPL39, RPL41, RPL7A,
RPLP0, RPLP1, RPS18, RPS23, RPS24, RPS27, RRP7A, RTEL1, RUNX1, SAA3P, SCLY, SDAD1, SGPL1, SH3TC2, SIGLEC7, SIKE1, SLC12A4, SLC18A3, SLC19A4P, SLC23A2, SLC25A10, SLC35C1, SLC5A4, SLC7A5, SMAD2,
SMAD9, SMIM2, SMOX, SNX27, SNX6, SS18, SSX3, STEEP1, STRN3, SYT5, TAF4, TBC1D29P, TBK1, TERF2IP, TEX13A, TGFBI, TGFBR1, THRAP3, THTPA, TJP1, TM2D1, TMED10, TMEM209, TNKS, TOMM22,
TOP3A, TRAF3, TRAPPC8, TRBC2, TRIM3, TRPV5, TUFM, TUSC2, TXNRD2, UBAP2L, UBE2L3, UBE2N, UCP3, URB2, VSX1, WDR77, YIF1B, ZBP1, ZBTB14, ZFR, ZNF207, ZNF215, ZNF234, ZNF236, ZNF24

Gene list: PRKCD knockdown 96h HEPG2
